Genes Up-Regulated In Myotonic Dystrophy 1 And 2 Markers In Human Skeletal Muscle E-D-7014
Mus musculus, Enrichr library HDSigDB Mouse 2021

Set type: gene signatures collected for Huntington's disease research
Resource: https://www.hdinhd.org/

Genes (64):
Slfn5 Mid1 Eml5 Sestd1 Pmp22 Dnajb2 Npr1 Rbmx Kcnj12 Chd9 Msrb2 Atrx Cpne2 Ube2i Cwf19l2 Ar Malat1 Vps13b Cimip2b Tfe3 Mthfd1 Adcy1 Fhod1 Serpinb9h Eea1
Egf Prxl2a Cnbp Asxl1 Abhd14b Usp34 Arhgef4 Khsrp Acer3 Ctsb Nek1 Cavin1 Prrc2c Secisbp2l Synpo Sik2 Lats2 Stt3b Emp2 Cdc42bpa Gak Kmt2e Ski Son Fbxl3
Chd3 Eif5b Rab33b Calm2 Nfic Plin4 Zbtb4 Rbmxl1 Smchd1 Calm3 Ppp2r1b Myo1c Nipbl Tln1
